Organism: Homo sapiens
Source: Enrichr library RummaGEO DrugPerturbations 2025
Set type: genes differentially expressed after treatment with a drug or compound
Resource: https://rummageo.com/

Up-regulated or higher (855):
AAK1, AARS1, ABCA5, ABCF1, ABHD15, ABLIM1, ABRACL, ACKR3, ACOT11, ACSL1, ACTL6A, ADCK2, ADGRG5, ADGRG6, AFAP1L2, AFDN, AFTPH, AGBL5, AGR2, AGTRAP, ALDH1A3, ALG12, ALOX5, ALS2CL, AMOTL1,
AMTN, AMZ1, ANKH, ANKMY2, ANKRD13A, ANKRD50, ANO1, ANOS1, ANTXR1, ANXA11, ANXA3, ANXA4, ANXA7, ANXA8L1, AP1S3, APBA1, APH1A, APLP2, APOBEC3B, APOL6, ARFGAP3, ARFGEF1, ARHGAP32, ARHGDIB, ARHGEF10,
ARHGEF39, ARID5B, ARL6IP1, ASAP1, ASAP3, ATP10D, ATP11A, ATP2A2, ATRAID, AURKB, B4GALT1, BABAM2, BACE2, BAG3, BAHD1, BAIAP2, BANF1, BBOX1, BCL11A, BCL11B, BCL2L13, BCL7A, BEND7, BEX4, BICRAL,
BIRC5, BLOC1S5, BLVRB, BMF, BPGM, BPHL, BRWD1, BTBD3, BTBD7, BTG2, BTN3A3, BUB1B-PAK6, C19orf12, C1orf210, C6orf47, CABLES2, CAMK2G, CAMSAP2, CANT1, CARD11, CARD6, CARHSP1, CARMIL1, CASKIN2, CAV1,
CAV2, CBFA2T2, CCDC167, CCDC186, CCNDBP1, CCNF, CCNG2, CD109, CD59, CD9, CDC16, CDC42BPG, CDC42EP3, CDC42SE1, CDCA3, CDH13, CDH18, CDIN1, CDK2AP2, CDPF1, CDR2L, CEP104, CEP112, CEP70, CES1,
CETN2, CFAP251, CHEK2, CHID1, CHORDC1, CHRAC1, CHTF8, CKS1B, CLASP1, CLCA4, CLDN1, CLDN23, CLDN4, CLDN7, CLIC5, CLIP4, CLPTM1L, CLTB, CMC2, CNTN5, COA3, COMMD2, COMMD6, COPA, COPG1,
CORO2A, CPA4, CPNE2, CPPED1, CRIM1, CRISPLD1, CSAG1, CSTB, CT45A10, CT83, CTAG2, CTDSPL, CTNND1, CTSH, CTTNBP2NL, CUL7, CXCL16, CYBC1, CYBRD1, CYP2J2, DAAM1, DAB2, DACT1, DAGLB, DAXX,
DBNL, DCAF11, DDX47, DDX53, DDX6, DECR1, DENND2C, DENND6B, DERA, DGCR2, DGKA, DHRS7, DHTKD1, DKK1, DLC1, DLG1, DMD, DMKN, DNAAF5, DNAH11, DNAJB1, DNAJB11, DNMT3B, DOP1B, DPAGT1,
DPEP2, DPRX, DPY30, DRG2, DTNB, DTX4, DUSP11, DYNLL2, EED, EFNB2, EFR3A, EIF1, EIF2AK1, ELF2, ELF3, ELMO1, ELOVL4, EMC4, EMP1, EPAS1, EPB41L1, EPCAM, EPHA10, EPHA4, EPN3,
ERAL1, ERBB3, ERG28, ERVK3-1, ESRP1, ETS1, ETS2, EXOC2, EXOC6B, EZR, F11R, FAM107B, FAM114A1, FAM120B, FAM171B, FAM220A, FAM3C, FAM50B, FAM8A1, FARP1, FBXO34, FBXO7, FCHSD2, FDFT1, FGD4,
FGD6, FGFBP1, FGFR3, FLOT2, FLRT2, FLRT3, FLVCR2, FNBP1L, FOCAD, FOXJ2, FOXN1, FOXN3, FOXO1, FSTL1, FUCA1, FUT8, GABRA3, GALM, GALNT15, GAN, GBA1, GCNT1, GCNT2, GDNF, GGCX,
GJB4, GLRB, GLYAT, GMDS, GNA11, GNA12, GNB1, GNPTG, GOLPH3, GORASP1, GPM6A, GPN1, GPNMB, GPR108, GPRC5A, GPRC5B, GRB7, GREB1L, GRID1, GSDME, GSK3B, GSTP1, GTSE1, H1-2, H2AC6,
H2AZ2, H2BC12, H2BC5, H2BC9, H4C15, HADHA, HADHB, HAND1, HBE1, HCAR1, HEATR5B, HECA, HERC6, HERPUD1, HGSNAT, HID1, HIP1R, HIVEP1, HLA-E, HLA-F, HMCES, HMSD, HNRNPL, HOOK3, HOXA13,
HOXB13, HOXD10, HOXD4, HS6ST2, HSPA1A, HSPA2, HSPA5, HTATIP2, IFIT1, IFIT2, IGF2BP2, IGFL1, IGSF3, IGSF9, IKZF2, IL20RB, ILDR1, ILRUN, INAVA, INHBA, INKA2, INPP5A, IQCJ-SCHIP1, ITGB8, ITLN1,
ITPKB, ITPKC, IVNS1ABP, JAGN1, JAK1, JARID2, JDP2, JMJD7, JPT2, KAT6A, KBTBD7, KCMF1, KCNK1, KCNK6, KDF1, KDM2A, KDM5A, KDSR, KIAA0040, KIAA0319, KIAA0930, KIAA1217, KIAA1671, KIDINS220, KIF13A,
KIF18A, KIF20A, KIF26A, KIF3B, KIF4A, KIFC1, KLF10, KLF5, KLF6, KLHL13, KLHL24, KLHL36, KLK11, KLK8, KMT5B, KNL1, KREMEN1, KRT1, KRT15, LAMA4, LAMP1, LAPTM4A, LASP1, LATS1, LGALS9C,
LIPH, LITAF, LLGL1, LLGL2, LMAN2L, LMBRD1, LMO7, LNX1, LNX2, LOC102724023, LOC102724428, LONP1, LPCAT2, LRRC57, LRRFIP1, LUZP1, LYN, MAB21L1, MAGEA6, MAGED2, MALL, MAML2, MANSC1, MAP2K6, MAP3K14,
MAP7, MAPK1, MAPK13, MAPK14, MARCHF8, MARVELD3, MATN2, MBOAT1, MBTPS1, MCM5, MDC1, MEAK7, MECOM, MED13L, MED17, MEGF9, MEST, METTL14, MFHAS1, MFSD6, MIEF2, MISP, MKRN1, MMP28, MMUT,
MPG, MPND, MRPL51, MSRB1, MSX2, MTMR3, MTOR, MTUS1, MUL1, MVK, MX1, MYH10, MYH8, MYL12A, MYL12B, MYL6, MYO10, MYO1B, MYO6, MYOF, NAGA, NAV2, NBPF4, NCOA2, NCOR1,
NDFIP2, NDUFB4, NFE2L2, NGB, NID1, NID2, NIPAL3, NLGN4X, NLRP2B, NPC2, NPNT, NRBP1, NRM, NRN1, NSD3, NTF4, NUCB2, NUSAP1, OCLN, OLFM4, OLFML2A, OLR1, OPTN, OR2A7, OST4,
OSTC, OSTF1, OTUD7B, OVCA2, OXR1, P2RY2, PABPC4L, PACSIN1, PACSIN3, PAFAH1B1, PAIP2B, PALLD, PANK4, PAPSS2, PAQR4, PAQR7, PATJ, PBX1, PCDH1, PCDHA11, PCDHA13, PCDHA6, PCK2, PCNX3, PCYT1A,
PDCD4, PDE4DIP, PDGFA, PDIA3, PDIA6, PDS5B, PEF1, PEPD, PERP, PEX13, PFKFB3, PGAP3, PGAP6, PGRMC2, PHF20L1, PHGDH, PHLDB2, PI4KA, PICALM, PITX2, PKP1, PLA2G2A, PLAC8, PLBD1, PLCD1,
PLCE1, PLCG2, PLEKHA2, PLEKHA3, PLEKHA7, PLEKHF2, PLPP2, PLS3, PLXNA2, PNKD, POU2AF3, PPARA, PPL, PPM1B, PPP1R14C, PPP2R3A, PPP3CA, PRAME, PRCP, PRDM11, PROSER2, PRPSAP2, PRR5L, PRRC1, PRSS16,
PRSS23, PTGES, PTGES2, PTGFRN, PTH2R, PTK2, PTPN3, PTPRB, PTPRK, PTTG1IP, PUM1, PXDC1, PXDN, PYCR1, RAB10, RAB11FIP4, RAB15, RAB1A, RAB5A, RAB5B, RAB6D, RAD9A, RADX, RALB, RANGAP1,
RAP2B, RBL2, RBM23, RBM47, RBMS2, RBX1, RCC2, REL, RELA, RETREG3, RETSAT, RHOBTB3, RHOD, RHOV, RIPK1, RIPK4, RNASE1, RNASEH2C, RNF128, RNF139, RNF168, RNF182, RNF216, RNF217, RNF26,
RNF39, RPL7, RPS6KA1, RPUSD3, RRAS2, RREB1, RRP7A, RTKN2, RTL10, S100A10, S100A2, SACK1A, SACK1B, SACK1G, SAGE1, SALL3, SALL4, SAMD12, SAMD9, SAMD9L, SASH1, SAV1, SCAMP4, SCARA3, SCEL,
SCPEP1, SDC3, SDC4, SEC24C, SEC24D, SEC61A1, SELENOP, SEMA4F, SEPHS1, SEPTIN10, SEPTIN3, SERINC2, SERINC5, SERP1, SERPINB12, SERPINB13, SERPINB7, SGO1, SGPL1, SH3RF1, SH3RF2, SHROOM3, SIK2, SIM1, SLC12A6,
SLC12A7, SLC15A2, SLC16A12, SLC20A2, SLC25A4, SLC29A3, SLC30A4, SLC35E2B, SLC35F6, SLC37A1, SLC37A2, SLC39A2, SLC3A2, SLC44A2, SLC44A3, SLC52A2, SLC66A3, SLITRK6, SLPI, SLTM, SMARCA1, SMIM29, SMOX, SNAI2, SNAP29,
SNX12, SNX17, SNX2, SNX7, SNX8, SORT1, SOS1, SOS2, SOWAHB, SOX7, SP100, SPAST, SPCS2, SPECC1, SPG11, SPRR1B, SPRR3, SPRYD3, SPTLC3, SRP68, SRSF8, SSU72, ST6GALNAC1, STAC, STARD13,
STK38, STMN1, STON1, STX5, SULT1E1, SULT4A1, SUMF1, SUN1, SWAP70, SYNGR2, SYT1, TACC1, TAF3, TALDO1, TAX1BP3, TBC1D8, TBL3, TCF19, TEAD3, TES, TET3, TFAP2A, TFG, TGFBI, THOC6,
THRB, TIAM2, TIGD2, TIMP2, TIMP3, TINAGL1, TK1, TLR3, TM9SF1, TM9SF2, TMBIM1, TMCC1, TMEM106A, TMEM127, TMEM14B, TMEM14C, TMEM214, TMEM41A, TMEM45A, TMEM71, TMPRSS11E, TNFAIP8, TNFSF10, TOP2A, TOR1AIP2,
TP53TG3F, TP73, TPM1, TPRG1L, TPX2, TRAF6, TRANK1, TRAPPC9, TRIM16, TRIM22, TRIM27, TRIM37, TRIM44, TRIM59, TRIML2, TRIO, TRPM2, TSC22D2, TSPAN13, TSPAN15, TSPAN5, TTC38, TUBB2A, TUBGCP3, TULP3,
UBC, UBE2G1, UBL3, UBTD2, UGT1A6, UNC13D, UNC5B, UPK1B, UPK3BL1, USP47, USP5, USP6NL, VANGL1, VANGL2, VASH2, VGLL1, VPS13D, VPS4B, VPS52, VSIG10, WASF2, WBP1L, WDR37, WNT11, WNT5A,
YIPF3, YIPF4, YKT6, YPEL5, ZBED2, ZC3H13, ZDHHC5, ZFAND2B, ZFAND3, ZFAND5, ZFHX4, ZNF12, ZNF132, ZNF165, ZNF184, ZNF185, ZNF274, ZNF318, ZNF324, ZNF324B, ZNF329, ZNF410, ZNF446, ZNF488, ZNF606,
ZNF618, ZNF652, ZNF704, ZNF827, ZZEF1

Down-regulated or lower (662):
BST2, EIF3M, TNFRSF10D, MUSK, NUB1, RPL4, SERPINE1, NACA, LTBP3, STX16, PARP3, PRKX, VIPR1, PDE3B, MRPS5, PPARGC1A, ARHGAP18, DNAJC1, RAB27A, SHC1, ITGA11, SPRY4, LIMCH1, FAM162A, SLC43A3,
SULF2, DENND5A, PTPN12, PRUNE2, ATXN7L3B, NOL4L, MEX3A, CHI3L2, CTR9, PM20D1, RBM6, THOC2, S100PBP, SNX30, ZCCHC24, STAT6, RASSF9, NAP1L4, TEX264, SPRY1, RPS17, APOC1, BHLHE40, UCKL1, PTPDC1,
NAV1, PET117, E2F5, RASGRF2, YBX1, BDNF, DUS3L, HNRNPA1, TNFRSF6B, LPIN2, FNBP1, ZPR1, SRPRA, DNAJB6, RORB, ULK3, KHDC4, TM4SF1, CDCA2, ABCA2, SH3BP2, NOB1, NDUFAF2, RFX8, METAP2,
RAPGEFL1, PRSS21, BEND5, DNAJC22, TMEM100, KCNQ2, TBCA, DYNC2I1, RPL29, KIZ, RGS17, ADCY8, CHPT1, WNK2, NT5DC2, PNMA2, RP9, SLC6A8, PAEP, ASPH, ALDH2, WASF1, PDK4, NES, PLTP,
RTL5, LAMB1, SLIRP, GALK2, MAP1B, ACAA2, ENTR1, ACOX2, NDP, DOK7, HAS2, TNPO3, LTA4H, NTSR1, NAAA, RPS6KA3, DCP1A, MFF, AIRIM, TNS2, CPE, ARHGEF25, AASS, RNF113A, TPCN1,
JAG1, GLCE, ABCB8, KCTD3, PDLIM5, ARIH2, CHKA, KIAA0319L, ALDOC, PIGB, RNF145, GPSM1, ZC3HAV1L, PLXND1, TARS3, CA12, STAMBPL1, POLR2I, ATP5MF, RRAGD, LGALS12, ZNF175, NFIB, MUC13, ATP6V0B,
CDCP1, ADGRE2, GRB10, HPCAL1, FKBP11, LOXL2, ARRB1, ERMP1, CAPN2, SLC46A2, PTP4A3, NHS, ABCB9, SOCS6, NDUFB8, ARL4C, DUSP6, GLB1L3, BMP7, NEU4, BCL3, DPYD, RAD54L2, CP, PLAT,
C1QTNF1, ASIC1, MOGAT3, MRPS15, RESF1, DDX27, DNM1, EIF2B3, ALX4, DTWD1, BABAM1, AGXT, WDR55, PXMP2, UQCC1, GRAMD1B, AIM2, IFI16, MRGBP, CTBS, FAM216A, GOLM1, CSF1, GNL3, RPUSD4,
RAP2C, PRG2, CNKSR3, GHDC, PRPF38A, ABCA3, NNMT, ABCC4, LDLR, P4HA1, TUFM, UBFD1, CEACAM1, CCDC51, SLC41A1, TBL1X, EIF4B, FERMT3, WDR35, LRRTM1, NUP210, ERRFI1, ZC3H12C, PDE4A, STMN3,
IMPDH2, HIPK2, LAIR2, LIF, RAB24, MAP3K20, ZNF300, DNAH14, LNPEP, PDGFRA, ARMC9, EEIG2, TFPI, HTRA3, PLCG1, TNFRSF10B, CEP250, GATAD1, DNMBP, GPR135, TGFBR2, CCNG1, IDS, CSRP1, SUGP2,
SMYD3, PTPRJ, ESF1, QSOX2, ERCC2, MCL1, CD99L2, OSMR, KIRREL1, VCAM1, TSC22D1, LYPLAL1, DUSP7, FKBP10, GNG11, CTSC, RARRES2, RFX7, SERPINH1, TSPAN3, AZIN2, SH2B3, BCAR3, EPHB6, ELP6,
LETMD1, GPC6, APPL1, NOP58, PFKM, SHC4, RBM3, ZP4, CASP8, CDS2, OAF, LCN1, MVP, SNAP25, UBE2O, MTX3, DNAJC18, BDKRB2, NRP2, CUL1, ABCF2-H2BK1, BCKDHA, DIXDC1, ZNF792, LARGE1,
SLC20A1, RIC8A, GNE, ETV5, PHKA1, ADGRV1, CARD19, FCGRT, RAB7B, SLC43A1, EID1, HTRA1, ITPRIP, ZMYND8, STX2, ANGPTL4, NREP, VWA5A, ENPP1, PDPK1, ARHGEF2, ANXA6, SIPA1L1, PLAUR, DDX18,
CHRM3, HIP1, ST3GAL5, LSM11, S100A4, PEG10, STRADB, SNAPC4, CACNA2D4, PRKCA, MAP3K5, ZEB2, WLS, FBXO22, STC1, MRPL16, S1PR3, KLHL3, CD320, PHLDA1, TGIF2, RNF24, NEK9, SLC4A7, ZNF609,
ZNF331, HS6ST3, WDR12, LAMA4, RHEB, MAMDC2, ANGEL2, NOM1, FBXO4, MAGEB17, UQCRH, ITGB5, TBC1D3D, C9orf72, PDE8A, SNRPE, OSBPL5, CLEC1B, POLR3D, PRICKLE2, SMAP2, FLVCR1, THYN1, TAC4, SLC26A9,
ESYT2, FGFR1, VAMP5, CLMP, CIPC, CD58, TWNK, VEGFA, OOEP, CHMP7, NCKIPSD, CEP164, PPM1L, ANXA10, UGGT1, HSD17B4, FERMT2, ANP32B, FBXO41, WDCP, SERPINF1, CRACR2A, PYCR2, GATA4, SELENBP1,
SEMA3B, STX1A, KATNB1, DDIT4, TLR4, SFXN5, RPS23, HAS3, TMEM216, TFR2, MRPS17, AVL9, PAQR5, RARRES1, DPYSL3, PLXNB3, EDEM3, GSTO2, UACA, HOOK2, KMT5A, STARD3NL, UBE3C, TOR1A, CTHRC1,
LOX, COL16A1, EXOSC5, PACC1, DOCK11, PON2, WDR26, LLGL1, ANTXR2, SLC12A8, SLC5A3, VSX1, SIRT3, SF3B6, CSNK2A2, FOXL1, ITGBL1, SOCS3, NPM1, CFLAR, ITGA5, SLC19A2, BMERB1, SPRY2, NASP,
SEMA3A, LGALS3, NAA10, SLC9A7, PODXL, CENPV, HLA-DRA, PTCD2, ACOX3, RPL12, EGLN1, ABI3, NRSN2, CHN1, TFF3, GFI1, AKIRIN1, C1orf216, ACSL5, QPRT, CAMSAP1, ABCA1, IP6K2, INTS13, ZBTB46,
NOTCH2NLR, EIF3C, FBXL13, ENO2, ZNF587B, PROCR, CSPG4, NOL3, HLA-DRB1, CD177, PRNP, PEAK1, MYRF, ADGRL2, ABI2, BHLHE41, GRPEL1, GLRX, RRP9, PARPBP, ITGA2, MMP1, ST18, NOP56, NTS,
TMEM145, CAPRIN2, GPCPD1, COL9A3, ANP32A, NDUFA12, ZNF566, SERPINB1, CNIH3, SLC4A2, MIA3, IGFBP4, NOP14, AFAP1, TRPS1, COL14A1, GNG4, ITPR1, DRAM2, TAF4B, TAF1D, LARP1, DUSP12, PCMTD2, SORCS2,
CCDC181, WASF3, PGK1, MTG2, FMN1, IGSF9B, ADAMTSL4, DUSP5, PCNX2, ARHGAP36, RBM20, MACF1, GPT2, CEP170, CCDC112, RAB31, HILPDA, ZNF146, CCDC88C, SNRPF, REXO2, TMEM67, ARRDC4, TK2, GUCY1A2,
UNC13A, PCDH7, ING5, ZNF343, F2R, ZNF512B, COL6A3, TMX4, TRIB1, ACSL4, RASSF8, CDC42BPA, STYXL2, SLC23A1, ASPNAT, VCL, PSD3, WDR3, SPARC, SLC9A9, SERPINE2, ALAS1, MFSD2A, IFFO2, LPIN1,
LTBP1, NRP1, TMEM158, SKIC8, AXL, PRR3, SLTM, MAPKAPK5, SLCO4A1, VPS35L, THBD, DEPP1, PREX1, MYOM3, TNNC1, PALB2, NR2F1, SLC6A6, CPSF4, CMTM3, RTEL1, TRIL, MRPS26, MMD, GNL2,
CZIB, CHSY1, CTSL, CAMLG, LMBR1, MRC2, DOCK7, SF3A3, SNCG, PTPRE, RCOR2, ZC3HC1, MLKL, NCDN, POLR3G, C19orf44, RPL6, PFKFB4, CCDC88A, TSHZ2, RORA, HLA-DRB5, RPL19, CCNH, SERP2,
SLC7A2, AK2, PHC2, MYCBP2, CXorf38, SATB2, TMSB15C, ZNF22, ADAM22, ANKRD52, MSL3, FHOD1, AMPD2, DCBLD2, TRIB2, IDH3B, FOXRED1, BIN1, AMPD3, SCARB1, ITPA, PDE4D, RGS2, PDHB, FTO,
ATP8B2, NEK6, GFPT2, TSPAN19, RASSF3, SCD, ARL10, ASIC2, TMX3, MFAP4, SFXN3, CCNB1IP1

Gene list: GSE202434,GSE202438 12 V 11 TALAZOPARIB HUMAN
Study: GSE202434, GSE202438
